Organism: Homo sapiens
Source: Harmonizome dataset Tahoe Therapeutics Tahoe 100M Perturbation Atlas
Set type: drug perturbation
Association: gene-drug perturbation associations by differential expression of gene following drug perturbation
Measurement: gene expression by RNA-seq

Increased expression (100):
- GAPDH (glyceraldehyde-3-phosphate dehydrogenase)
- NDRG1 (N-myc downstream regulated 1)
- HIF1A (hypoxia inducible factor 1 subunit alpha)
- FN1 (fibronectin 1)
- NAMPT (nicotinamide phosphoribosyltransferase)
- AHR (aryl hydrocarbon receptor)
- ITGA2 (integrin subunit alpha 2)
- P4HA1 (prolyl 4-hydroxylase subunit alpha 1)
- GBE1 (1,4-alpha-glucan branching enzyme 1)
- PHLDA1 (pleckstrin homology like domain family A member 1)
- PLOD2 (procollagen-lysine,2-oxoglutarate 5-dioxygenase 2)
- ELL2 (elongation factor for RNA polymerase II 2)
- P4HB (prolyl 4-hydroxylase subunit beta)
- OSMR (oncostatin M receptor)
- NRP1 (neuropilin 1)
- GPCPD1 (glycerophosphocholine phosphodiesterase 1)
- VEGFA (vascular endothelial growth factor A)
- FNDC3B (fibronectin type III domain containing 3B)
- TMEM165 (transmembrane protein 165)
- TXNIP (thioredoxin interacting protein)
- SMOX (spermine oxidase)
- GLIS3 (GLIS family zinc finger 3)
- CD109 (CD109 molecule)
- NRIP1 (nuclear receptor interacting protein 1)
- MCTP2 (multiple C2 and transmembrane domain containing 2)
- ERO1A (endoplasmic reticulum oxidoreductase 1 alpha)
- RBPJ (recombination signal binding protein for immunoglobulin kappa J region)
- MBD5 (methyl-CpG binding domain protein 5)
- KMT2C (lysine methyltransferase 2C)
- NPC1 (NPC intracellular cholesterol transporter 1)
- FAM3C (FAM3 metabolism regulating signaling molecule C)
- HMGA2 (high mobility group AT-hook 2)
- COPA (coat protein complex I subunit alpha)
- B4GALT5 (beta-1,4-galactosyltransferase 5)
- UGCG (UDP-glucose ceramide glucosyltransferase)
- KMT2E (lysine methyltransferase 2E (inactive))
- ETNK1 (ethanolamine kinase 1)
- UBR5 (ubiquitin protein ligase E3 component n-recognin 5)
- RTN4 (reticulon 4)
- CDH11 (cadherin 11)
- NKTR (natural killer cell triggering receptor)
- FNBP1 (formin binding protein 1)
- CPEB4 (cytoplasmic polyadenylation element binding protein 4)
- LIFR (LIF receptor subunit alpha)
- MAP3K2 (mitogen-activated protein kinase kinase kinase 2)
- EFNA5 (ephrin A5)
- WWTR1 (WW domain containing transcription regulator 1)
- OGA (O-GlcNAcase)
- ETV6 (ETS variant transcription factor 6)
- RUNX2 (RUNX family transcription factor 2)
- RICTOR (RPTOR independent companion of MTOR complex 2)
- GRB10 (growth factor receptor bound protein 10)
- CCNL1 (cyclin L1)
- DENND5B (DENN domain containing 5B)
- UBE2H (ubiquitin conjugating enzyme E2 H)
- IL6ST (interleukin 6 cytokine family signal transducer)
- ARHGEF12 (Rho guanine nucleotide exchange factor 12)
- MAP3K5 (mitogen-activated protein kinase kinase kinase 5)
- RNF145 (ring finger protein 145)
- SUCO (SUN domain containing ossification factor)
- PTPN14 (protein tyrosine phosphatase non-receptor type 14)
- UBXN4 (UBX domain protein 4)
- ABCA1 (ATP binding cassette subfamily A member 1)
- SPATS2L (spermatogenesis associated serine rich 2 like)
- MTR (5-methyltetrahydrofolate-homocysteine methyltransferase)
- CDCP1 (CUB domain containing protein 1)
- CDC73 (cell division cycle 73)
- ZBTB20 (zinc finger and BTB domain containing 20)
- HYCC1 (hyccin PI4KA lipid kinase complex subunit 1)
- GPC6 (glypican 6)
- PTBP3 (polypyrimidine tract binding protein 3)
- ADAR (adenosine deaminase RNA specific)
- ANKIB1 (ankyrin repeat and IBR domain containing 1)
- ZNRF1 (zinc and ring finger 1)
- ASH1L (ASH1 like histone lysine methyltransferase)
- FOSL2 (FOS like 2, AP-1 transcription factor subunit)
- SETD5 (SET domain containing 5)
- SFXN1 (sideroflexin 1)
- ACBD3 (acyl-CoA binding domain containing 3)
- AFDN (afadin, adherens junction formation factor)
- CAB39 (calcium binding protein 39)
- XPO1 (exportin 1)
- PDE8A (phosphodiesterase 8A)
- HELZ (helicase with zinc finger)
- FNDC3A (fibronectin type III domain containing 3A)
- GOLGA4 (golgin A4)
- HS2ST1 (heparan sulfate 2-O-sulfotransferase 1)
- TGFBR2 (transforming growth factor beta receptor 2)
- MAP4K3 (mitogen-activated protein kinase kinase kinase kinase 3)
- IRAK3 (interleukin 1 receptor associated kinase 3)
- SYNJ2 (synaptojanin 2)
- ARID2 (AT-rich interaction domain 2)
- MAP3K9 (mitogen-activated protein kinase kinase kinase 9)
- IBTK (inhibitor of Bruton tyrosine kinase)
- VCL (vinculin)
- RAB3GAP2 (RAB3 GTPase activating non-catalytic protein subunit 2)
- CD46 (CD46 molecule)
- SCAF11 (SR-related CTD associated factor 11)
- TAS2R14 (taste 2 receptor member 14)
- ESYT2 (extended synaptotagmin 2)

Decreased expression (100):
- PTGS2 (prostaglandin-endoperoxide synthase 2)
- CXCL8 (C-X-C motif chemokine ligand 8)
- NRG1 (neuregulin 1)
- CYP1B1 (cytochrome P450 family 1 subfamily B member 1)
- NPM1 (nucleophosmin 1)
- HSPA5 (heat shock protein family A (Hsp70) member 5)
- SQSTM1 (sequestosome 1)
- FTH1 (ferritin heavy chain 1)
- PTMA (prothymosin alpha)
- HSP90AA1 (heat shock protein 90 alpha family class A member 1)
- FTL (ferritin light chain)
- POTEF (POTE ankyrin domain family member F)
- TMSB10 (thymosin beta 10)
- MT2A (metallothionein 2A)
- TPT1 (tumor protein, translationally-controlled 1)
- B2M (beta-2-microglobulin)
- RPL12 (ribosomal protein L12)
- TMSB4X (thymosin beta 4 X-linked)
- ENO1 (enolase 1)
- RPL31 (ribosomal protein L31)
- RPS12 (ribosomal protein S12)
- YWHAE (tyrosine 3-monooxygenase/tryptophan 5-monooxygenase activation protein epsilon)
- HSP90AB1 (heat shock protein 90 alpha family class B member 1)
- TPI1 (triosephosphate isomerase 1)
- VIM (vimentin)
- S100A6 (S100 calcium binding protein A6)
- RACK1 (receptor for activated C kinase 1)
- RPL35A (ribosomal protein L35a)
- RPL26 (ribosomal protein L26)
- PPP1R15A (protein phosphatase 1 regulatory subunit 15A)
- ACTG1 (actin gamma 1)
- STC2 (stanniocalcin 2)
- ABL2 (ABL proto-oncogene 2, non-receptor tyrosine kinase)
- RPL23 (ribosomal protein L23)
- HNRNPA2B1 (heterogeneous nuclear ribonucleoprotein A2/B1)
- CADM1 (cell adhesion molecule 1)
- HNRNPH1 (heterogeneous nuclear ribonucleoprotein H1)
- HLA-B (major histocompatibility complex, class I, B)
- FAT1 (FAT atypical cadherin 1)
- RPS27 (ribosomal protein S27)
- RPS27A (ribosomal protein S27a)
- ARL6IP1 (ARL6 interacting reticulophagy regulator 1)
- YWHAG (tyrosine 3-monooxygenase/tryptophan 5-monooxygenase activation protein gamma)
- RAD21 (RAD21 cohesin complex component)
- AHRR (aryl hydrocarbon receptor repressor)
- RPL37A (ribosomal protein L37a)
- RPS19 (ribosomal protein S19)
- RPS8 (ribosomal protein S8)
- HNRNPU (heterogeneous nuclear ribonucleoprotein U)
- EREG (epiregulin)
- CALM2 (calmodulin 2)
- RPLP1 (ribosomal protein lateral stalk subunit P1)
- TMEM156 (transmembrane protein 156)
- MYH9 (myosin heavy chain 9)
- RPL11 (ribosomal protein L11)
- ARIH1 (ariadne RBR E3 ubiquitin protein ligase 1)
- NAP1L1 (nucleosome assembly protein 1 like 1)
- ICAM1 (intercellular adhesion molecule 1)
- BZW1 (basic leucine zipper and W2 domains 1)
- INTS6 (integrator complex subunit 6)
- RPL19 (ribosomal protein L19)
- SERPINE2 (serpin family E member 2)
- BHLHE40 (basic helix-loop-helix family member e40)
- FAM107B (family with sequence similarity 107 member B)
- USP15 (ubiquitin specific peptidase 15)
- AKAP12 (A-kinase anchoring protein 12)
- ZSWIM6 (zinc finger SWIM-type containing 6)
- GFPT1 (glutamine--fructose-6-phosphate transaminase 1)
- HSPD1 (heat shock protein family D (Hsp60) member 1)
- FBN1 (fibrillin 1)
- RPS24 (ribosomal protein S24)
- RPLP0 (ribosomal protein lateral stalk subunit P0)
- RPS6 (ribosomal protein S6)
- CANX (calnexin)
- TM4SF1 (transmembrane 4 L six family member 1)
- CALR (calreticulin)
- IER3 (immediate early response 3)
- HSPA8 (heat shock protein family A (Hsp70) member 8)
- ARF1 (ARF GTPase 1)
- RPL38 (ribosomal protein L38)
- PGK1 (phosphoglycerate kinase 1)
- CCDC47 (coiled-coil domain containing 47)
- RPS16 (ribosomal protein S16)
- PLIN2 (perilipin 2)
- S100A10 (S100 calcium binding protein A10)
- SERINC1 (serine incorporator 1)
- RPL37 (ribosomal protein L37)
- STC1 (stanniocalcin 1)
- CRY1 (cryptochrome circadian regulator 1)
- SEMA4A (semaphorin 4A)
- ATP5F1E (ATP synthase F1 subunit epsilon)
- RPL34 (ribosomal protein L34)
- HIPK2 (homeodomain interacting protein kinase 2)
- FOSB (FosB proto-oncogene, AP-1 transcription factor subunit)
- RPS3 (ribosomal protein S3)
- RPLP2 (ribosomal protein lateral stalk subunit P2)
- RPL9 (ribosomal protein L9)
- MYOF (myoferlin)
- RPL13A (ribosomal protein L13a)
- LMNA (lamin A/C)

Gene set: Carbidopa (monohydrate)_SW 900
Carbidopa (monohydrate) perturbation in SW 900 cell line (Tahoe Therapeutics)
